Organism: Homo sapiens
Source: Harmonizome dataset Tahoe Therapeutics Tahoe 100M Perturbation Atlas
Set type: drug perturbation
Association: gene-drug perturbation associations by differential expression of gene following drug perturbation
Measurement: gene expression by RNA-seq

Increased expression (100):
PTGS2 FTH1 CYP1B1 MT2A PRRC2C HSPA5 NAMPT ARL6IP1 TPR DDIT4 HSP90AB1 TXNIP ACBD3 RPL26 SEC23A HILPDA BZW1 CRIM1 AHR SOS1 BHLHE40 AKAP9 RACK1 RPS12 EIF3A
GPBP1 RPL18 HIF1A SFXN1 CTNNB1 SMOX TMEM87A YBX3 BIRC6 NUP58 MXI1 SRP54 CREBRF RNF145 LCORL TXNRD1 UBE2D3 ARIH1 OGA KDM3A MAPKAPK2 FOS PLOD2 TM9SF3 WDR45B
PSMD14 CARD16 TAF1D SIPA1L1 SEC24A RNF24 RAD21 KMT2C CSDE1 YME1L1 NPM1 FAM13A BASP1 KIF5B RABGEF1 RLF EMSY RBMS1 SREK1 AFDN SERINC1 KSR1 CLINT1 FBXO32 ARID4B
SUPT5H PNISR CDC42EP3 CDC27 HYOU1 CFB CHD1 YWHAE CD109 FNBP1 HOMER2 TOP2A RBM25 ATP6V0E1 HSPD1 CDC73 FTL ZNF292 RPS3 ZC3H15 MORF4L2 ETNK1 ARHGAP5 MLEC RPL12

Decreased expression (100):
GAPDH NRG1 NDRG1 RPL35A ACTG1 KCNMA1 HMGA2 HLA-B INTS6 ENO2 DCBLD2 POTEF AKAP12 HSP90B1 S100A10 ASPH P4HB UBC EIF1 FN1 TRIO IGFBP3 ITGA2 GPC6 NRIP1
RPS11 RPS23 SMAD3 PABPC1 GBE1 APBB2 NALF1 VCL CHCHD2 HIVEP2 AGAP1 LRRFIP1 LRRC23 CTSD AEBP2 FLNB RPL38 PTK2 LY6E DDX24 RPS15 MRPS6 MAP4K4 AHNAK RPS6
SAMD4A TM4SF1 SOX5 ZBTB20 HNRNPA2B1 UBE2E2 LIMCH1 RPL34 ATN1 IFI6 MCL1 RPS29 CADM1 CCDC138 RUNX1 ZSWIM6 SEPTIN9 GRB10 ATP5F1B FNDC3B TPT1 HERC4 FAT1 SLC35F3 EGFR
TNS3 ZFP36L1 TSC22D1 LRMDA MAP1LC3B N4BP2L2 MGAT5 SFTPA2 FHIT PALLD SPIRE1 MARCKS GALNT2 RPL8 ERC1 CXCL8 NAV2 MLPH TFPI2 DSG2 MACF1 PTPRD ADAR PRELID2 FMNL2

Gene list: Canagliflozin (hemihydrate)_SW 900
Canagliflozin (hemihydrate) perturbation in SW 900 cell line (Tahoe Therapeutics)
